Set: cyproterone-4470
Species: Homo sapiens
Database: Harmonizome dataset CMAP Signatures of Differentially Expressed Genes for Small Molecules
Set type: small molecule perturbation
Association: gene-small molecule associations by differential expression of gene following small molecule perturbation
Measurement: gene expression by microarray

Increased expression (99):
ACOX3, AEN, AGT, ANKH, ARFGEF2, ARSD, ARVCF, ASCL1, BAHCC1, BCL2L11, BMP8B, C22orf46P, C3AR1, CD300C, CELF2, CHN2, COL5A1, CPSF1, CRAT, DCTN1, DNASE1L3, ECE1, EGFL7, ERAP1, ESR1,
FAS, FUT6, GAS7, GRIP2, HKDC1, ICAM4, INPP5J, IRX4, KHSRP, KIF25-AS1, LAMA2, LATS1, LMTK2, LRCH4, LTB4R, MBD2, MCF2L, MED16, MMP3, MYT1, NAB2, NCAPH2, NPY2R, NRP2, NTF3,
NTRK1, OR7A10, OSGIN2, PAK1, PCDHA5, PCDHGA10, PGAP3, PIK3IP1, PIP5K1A, PISD, PLXND1, POU6F1, PRKCE, PRSS12, PRSS50, PURG, RAP1GAP, RFX2, RMND5A, RNF5, RPLP2, SAP30, SFRP4, SLC17A2, SLC1A1,
SP110, SYDE1, TAS2R1, TBX2, TCP11L1, THSD7A, TLR2, TNFAIP2, TNFRSF10C, TOM1L2, TOP3B, TRIM29, UNC93B1, URB1, VAV2, VPS37A, VPS9D1, WDR62, WNT16, WNT3, YIPF4, YY1, ZHX3, ZNF334

Decreased expression (99):
ABHD18, ACADS, AGMAT, AK5, ALKBH4, APBB1, ARHGEF16, ARID3A, ARL14, ASAP3, B3GNT4, BEX1, BEX4, C8ORF60, CBX8, CCDC9, CDADC1, CDK3, CDKN1A, CEP295, CHRNB1, CINP, CLN6, CPNE7, DBF4B,
DCAF13, DDX54, DNAJC3, DRC4, DZANK1, ENTPD5, ERN2, FAM50B, FKBPL, GCA, GINS4, GIT1, GPR19, GTF2H3, GUSBP3, H1-3, H2AC17, H3C3, HIRA, IFI6, IFIT3, IFT54, IL6, ING4, LMTK1,
MAP3K20, MFSD11, MRM1, MX1, MXRA8, NAA80, NABP1, NDUFAF7, NECTIN2, NFAT5, NOTCH1, NPFFR1, ODF2, PAN2, PDE12, PID1, PLAAT4, POLH, POM121, PRF1, PRSS22, RFWD3, SETBP1, SH3TC1, SLC20A2,
SLC25A23, SLC4A8, SMG1, SYNPO, TAOK1, THRAP3, TMEM156, TNRC6B, URM1, VEZT, WDR76, XRCC2, YOD1, ZBTB6, ZNF254, ZNF286A, ZNF426, ZNF562, ZNF571, ZNF652, ZNF667, ZNF675, ZSCAN16, ZXDC
